# Demecarium

Organism: Homo sapiens
Source: Enrichr library LINCS L1000 Chem Pert Consensus Sigs
Set type: genes differentially expressed after treatment with a drug or compound
Resource: https://maayanlab.cloud/sigcom-lincs/#/Download

Up-regulated or higher (241):
ABCA8, ABCF1, ACD, ACTN1, ADA2, ADAT1, AFP, AGR2, AGT, AKR1B10, ALDH1A1, ALDH5A1, ALDOC, ALOX5AP, AMIGO2, AMPD3, ANK2, ARID5B, ARMCX1, ARMCX2, ARMCX3, ARMCX6, ASNS, ATP8B1, ATXN1,
AZU1, BCAS3, C7, CA12, CADM1, CCN2, CCR2, CD200, CD34, CD48, CD69, CDC20, CDC25B, CEACAM5, CEACAM6, CEBPZ, CENPE, CFB, CHAC1, CHGB, CHI3L1, CLC, CLDN10, COG7, COL14A1,
COL1A2, COL21A1, CORO1A, CPA3, CRLF1, CRTC3, CTSG, CXCL1, CXCL2, CYP27B1, DCN, DDX10, DEFA4, DEPTOR, DHCR7, DIAPH2, DLK1, DLST, DNAJC12, DUSP11, DUSP2, EBP, EDNRA, ELANE, ELF5,
EPB41L2, ERBB2, ESR1, FBLN5, FCHSD2, FCMR, FMO2, FMOD, FOXA2, FOXG1, FRZB, FSTL1, FXYD5, G6PD, GABBR1, GALC, GALNT14, GCH1, GPI, GPM6B, GPR65, GRAMD2B, GRK5, GSDME, GSTT1,
HERPUD1, HGF, HIRA, HMG20B, HMGB3, HNRNPA1, HOXA5, HSD17B11, HSPB6, HTR2B, ID2, ID4, IDI1, IFI27, IFITM1, IKBKE, IKZF1, IL13RA2, IL16, IL1B, INSIG1, IPCEF1, IQGAP1, IRF4, ISG20,
ITM2A, JCHAIN, KDM3A, KMT2B, KPNA2, KYNU, LCN2, LCP2, LDOC1, LEF1, LGALS3BP, LPAR6, LRRC17, LRRC37A3, LTF, LUM, LY9, MAGEA12, MAGEA3, MAGEA4, MAGEA6, MAGED1, MAN2A1, MEF2C, MEIS2,
MFAP4, MLPH, MNDA, MPO, MS4A3, MT1F, MUC16, MUC5B, MYO1D, MYO5C, NAV3, NEBL, NEDD9, NFASC, NID1, NID2, NPIPB3, NQO1, NTS, OFD1, OPN3, OVGP1, PDE4DIP, PDE8A, PDGFRA,
PDIA3, PDLIM1, PEG10, PGD, PGGHG, PHKA1, PIK3CD, PLAGL1, PLCB1, PLCXD1, PLPP3, PLSCR1, POU2AF1, PPIE, PRG2, PRPF8, PRTN3, PRUNE2, QPCT, RGS4, RHOH, RIT1, RNASET2, RNF130, ROR1,
RORA, SAMSN1, SCGB1D2, SCGB2A1, SCN3A, SELE, SFRP1, SH3YL1, SIDT1, SIRT3, SLC47A1, SLC7A11, SMG7, SNX7, SOSTDC1, SPON1, SRGN, STC2, STUB1, SUB1, SUPT5H, TACC1, TACSTD2, TBL1X, TCEAL4,
TEX10, THBS2, TLE4, TMEM47, TNFRSF25, TPBG, TPD52L2, TRAF1, TRIM16, TTC28, TUG1, UBE3B, UBQLN2, VEGFC, VLDLR, ZEB2

Down-regulated or lower (242):
ABCC5, ABCD3, ABCG1, ABHD2, ABHD3, ACOX1, ACSL5, ADIRF, ADORA2B, ADRB2, AHNAK, AHR, ALDH1A3, ALPL, ANPEP, ANXA10, ANXA4, AOC1, AP3S1, APMAP, ASAH1, ASS1, ATF5, AZGP1, B4GALT5,
BAG1, BASP1, BECN1, BTG1, C2CD2, CAB39L, CALD1, CAMKK2, CAST, CCN3, CD1E, CD7, CDA, CDK2AP1, CFD, CGA, CHST2, CIAO3, CLCA4, CLCN3, CLIC3, CLTB, CLU, COL17A1, COLEC12,
COMP, COPS7A, COPS8, CORO2A, CPVL, CRABP2, CRAT, CXADR, CXCL14, CXCR4, CYB561, CYB5A, DAXX, DBN1, DDB2, DEGS1, DERL1, DNAJC15, DUSP1, EFNB2, EIF4EBP2, EIF4G1, EIF5A, ELOVL5, EMP1,
ESRP1, F13A1, F3, FADS3, FAM169A, FAM3C, FAP, FBLN2, FGFR3, FHOD3, FKBP1B, FKBP5, FOXF1, FXYD6, GADD45A, GAP43, GAS7, GFPT1, GLUL, GNAL, GNAZ, GNG5, GPRC5A, GPX3, HAMP,
HLA-DRA, HOOK2, HOXC10, HOXC6, HSD17B2, HSPA8, ID1, IGFBP6, IL1RN, ITIH5, KANK1, KCTD3, KRAS, KRT13, KRT17, LANCL1, LGALS4, LZTFL1, MAB21L2, MAFB, MAL, MAOA, MARCKS, MARCKSL1, MDK,
ME2, MED13, MFHAS1, MMD, MME, MMP13, MREG, MRPL57, MRPS16, MT1M, MTCL1, MTMR4, MXI1, MYLK, NDFIP1, NECTIN3, NLGN4X, NME1, NMU, NPEPPS, NPTX2, NSG1, NUAK1, NVL, NXN,
OLFM1, OLR1, P4HB, PARP8, PCCA, PDZD2, PECR, PEG3, PF4, PFKFB3, PIGP, PIN1, PLA2G12A, PLA2G2A, PMEPA1, PPARG, PPBP, PPP2CB, PPP2R2B, PRKAR2B, PSCA, PSMD4, PTGES, PTGS2, RALGDS,
RAMP1, RAP1GAP2, RAP2A, RARRES1, RBBP8, RBP1, REG3A, RNASE1, RNF128, S100A2, SAR1A, SARAF, SECTM1, SEH1L, SELENOP, SERPINB6, SERPINF1, SGK1, SH3GLB2, SLC16A1, SLC16A6, SLC20A1, SLC31A2, SLC39A14, SLC39A6,
SLC4A4, SNCA, SPARCL1, SPINK2, SPINK4, SPOCK1, SPRED2, STC1, STK24, STK26, STK39, STX3, SYBU, SYT17, TAGLN2, TBC1D9, TERT, TES, TFF2, TGFA, THAP11, THBS4, THY1, TM7SF3, TMBIM1,
TMEM176A, TMEM176B, TMEM50A, TMEM70, TMT1A, TNFRSF10B, TOR1A, TRAPPC6A, TRIM36, TRPM4, TUBB2B, TUBB6, TXN, VDAC1, YES1, ZMAT3, ZMIZ1
